Silenced gene: HPF1
Species: Homo sapiens
Database: CM4AI KOLF21J CRISPRi Gene Perturbation Atlas, Harmonizome

Up-regulated genes (203):
ALDH8A1, AQP1, ANGPTL3, OCM, PCDHGB3, ARRDC4, GRM6, POPDC2, FBXL17, CFAP73, ADH1A, SCO1, DDX4, HECTD1, SH3GL3, CCR6, SERPINA11, EQTN, SPR, MUC1, GOLGA8R, SIX3, PPIF, TM4SF19, GSTT2B,
PHLDB1, RPN1, RGCC, PHACTR3, C13orf42, DCPH1, MED12L, TMEM52B, RABEPK, PGM5, SH3TC1, TPBGL, ANKRD37, SIM1, GPD1L, TMEM196, NXNL1, GPRC6A, OR2H2, RHBDF2, SPDYE3, EEF2KMT, MPP4, SCGB3A1, OR2F1,
IL11, SPEG, LGALS2, TMC2, FBXW2, CNTF, S100A5, PLET1, CPA2, BHLHA9, NUTM2D, RELN, GSG1, GABRB3, ELAVL4, CRHBP, SHBG, DNAAF8, IRF7, MC5R, PSD4, TAF7L, TAFAZZIN, RAMAC, HTR6,
ADGB, FAM240A, MYH1, CEP295NL, LOC124900192, SLC7A9, CTSS, ERVFRD-1, SYT9, GPR68, CRYBA4, GABRD, TTC24, C11orf86, CNTN5, PTGFR, ABRA, CLDN2, PDILT, C3orf62, MROH2B, SMIM41, DCAF12L2, ITSN2, SLC22A16,
MOS, SLC25A41, C20orf204, CYP4B1, MYH8, LSR, BTN1A1, DDX31, EPOR, TTLL13, ZMYND12, PIGZ, KGD4, SLC30A2, SLC4A1, ESCO2, MAGED4B, POU3F2, OR56B1, TMEM98, HEYL, IFT88, ZFP57, CHFR, SLC17A6,
AZU1, BMP5, SAMD7, LCN12, GJB3, P2RX3, MUSTN1, CHRD, LAT, ZAR1L, ZMYM4, PTPN20, RFX6, PLGLB1, HSF2BP, SCNN1B, NEDD9, PEAK3, NOX3, ITGB3, ACP7, ABHD1, IL21R, MTF2, FNDC9,
C16orf89, DCTN1, UPK3A, SLC9A2, C8orf82, WDR64, CDH15, C13orf46, CRB1, OR56A3, KLF9, NPM2, FAM120AOS, CRHR1, LGALS7B, CLEC4D, KIAA1755, TEX101, TRPC1, SYTL4, AKAP3, SH3RF2, VAMP4, ZNG1F, ESPNL,
TMEM132D, GOLGA6L2, CATSPERZ, TESPA1, CSNK2A3, RGPD3, ZIC4, TRPA1, MAGED4, OXGR1, HDAC11, GPBAR1, GOLGA6C, SYCP1, NUDT18, APOH, PDZD11, FSCN2, TPSD1, C1orf162, LRRC24, CA5A, POLR2J2, GPR78, SPAAR,
CYP3A43, ECM1, ALG10B
